# PDP2

Organism: Homo sapiens
Source: Harmonizome dataset CM4AI KOLF21J CRISPRi Gene Perturbation Atlas
Set type: gene perturbation
Association: gene-gene perturbation associations by differential expression of gene A following perturbation of gene B
Measurement: gene expression by RNA-seq

pyruvate dehyrogenase phosphatase catalytic subunit 2.  (NCBI Entrez Gene Database, 57546)

Increased expression (170):
ABRA, TAS2R1, GABRA2, RSPO3, ASB17, PDE7B, UCP1, SH2D6, TBX18, DPEP2, PKP1, SPINK4, CD1C, KLRK1, CTRC, ZNF503, CARD16, GPR26, HCRTR2, TRIM74, R3HDML, TMEM184A, OR5A1, PRSS21, PMCH,
STAP1, SPAG8, CHRNA10, ACY3, NCF1, TBATA, SOWAHB, CLEC5A, GABPA, CYP4F12, SLC39A5, CST11, UPK3B, HNF1A, ABCA8, C15orf62, APOBEC3A, KRT80, OTOF, ERVW-1, SELE, DEFB108B, TMEM271, CCN6, ERFE,
GSTT4, GLYATL1B, EZHIP, SMIM43, SMCP, ZNF683, GDF9, NTRK1, MCEMP1, LOC390937, PCDHA7, DRC4, TNFRSF14, CHRD, AMBP, OR8D4, OR51B5, DNASE2B, TLR1, C1QTNF1, C7, VCX3B, STARD6, LOC114841035, MMRN1,
RIIAD1, RGCC, SEC14L3, ISL2, MS4A8, TTC9B, HUS1B, SLC6A12, PKDREJ, CALHM1, ADAMDEC1, ORM2, SYNE3, CSTA, NXNL1, DNAH12, KIAA1210, FBXO47, GOLGA8N, DRC7, NPY2R, SERPINB2, LGALS12, ALDH3A1, LRRC25,
CYP2D6, PRSS33, NTN5, B4GALNT2, ZC3H12B, ITGB3, HLA-DQA1, MUC7, RGS13, MS4A10, OR13A1, NTSR2, FZD1, DBX2, ALOX15B, NUTM2A, AQP10, CHRM2, CLCA4, SULT1C3, PSMA8, SLC34A3, IFNK, XCR1, SERPINC1,
LPA, OR14K1, PDCD1, ANKRD62, CHRFAM7A, DOHH, GCSAML, MYF5, SCGB1A1, KCNC2, IFT20, KBTBD8, CFAP61, ARHGAP30, ITGA11, ARHGAP12, PIGZ, SCGB2B2, HMCN1, TTLL11, PEX10, MIGA1, RPH3AL, GRIN1, ST13,
PIGG, CDK2AP2, CD163L1, SH3RF3, KCNQ2, SLC13A5, MRPS26, PDP1, PLPP7, FERRY3, NEFM, MMP15, ELMO2, ABO, TRIM34, CCDC191, P3H2, ALKBH3, IFT122, KCP

Decreased expression (97):
CHST1, NUP43, TMBIM4, ST6GAL2, XK, NDRG4, VCX, PDZRN4, ATE1, PIK3C2G, CCT6B, PDP2, KCTD11, SERPINB6, TMEM196, ARHGAP28, ZNF66, OR2A7, SMKR1, LAMA3, SCAND3, PARVG, MYO1G, MYL7, RSPH1,
SCAF4, SSTR5, LY6L, RAB36, TIMD4, MPPED1, CDKN2A, CCR9, ACTL8, AGTR1, AP5S1, HYAL1, RASA4B, UPP2, PTCRA, PCDHGB5, PSG3, TPPP3, ZCCHC12, IL1A, RAD51AP2, C11orf91, RIMS2, JSRP1, MAGEB17,
TBC1D26, FADS6, TTC22, TRPM1, TXNRD2, UBR4, AHCTF1, RACGAP1, MYL5, TBX15, ZFP57, GNAQ, BSN, SEMA6C, EMP2, DERL2, ZNF266, ZMYM4, LHFPL5, EVA1C, SELENOM, LRRC8E, TMEM269, NOX4, CC2D1B,
PRR5L, MALRD1, ADAM12, RUSF1, ANKS3, CCDC144A, SPIB, DUSP18, SMC5, LAP3, KDM1A, NPB, CD300A, EIF3M, ATP2C1, SMARCE1, SNCG, BIRC2, CHCHD4, MED14, FAM161A, TRIM72
